LJP005 A375 24H-WZ-3105-3.33
Homo sapiens, Enrichr library LINCS L1000 Chem Pert

Set type: genes differentially expressed after treatment with a drug or compound
Resource: https://clue.io/

Up-regulated or higher (160):
PTPRC, CDH1, HDAC9, EGR1, KCNJ2, GPNMB, SERPINA1, RAMP1, PRSS21, FLT1, AQP1, SOX17, IFIT1, CCL4, SERPINF1, FCER1G, GJA1, H1-2, IFI44, IDO1, RGCC, CSF2RB, GADD45A, ADIRF, MT1F,
SMYD3, ENPP1, RGS5, IL1R1, PALLD, CADM1, SFRP4, MX1, ADD3, PLAU, CCL8, IFITM1, VTCN1, ALDH5A1, EPHX1, MDFIC, HES1, FST, CALD1, CD52, GPX3, G0S2, LYN, TRD, ENPP2,
GBP1, NT5E, EGR2, ESR1, SPINT1, TRDV3, IGFBP5, EPAS1, TFPI2, GUK1, DENND1B, PRKAR2B, HLA-DQA1, CCL5, LGALS3, COL11A1, ADGRL4, EPCAM, GATAD1, ISYNA1, ID2, CXCL10, DEFA4, CCN1, GSTM3,
RARRES2, FABP4, CAV1, MFAP2, AZGP1, KRT19, CLIC2, FOS, ACKR3, LAMP3, PTGS1, APBB2, NR4A2, SCNN1A, WIF1, BTG2, GLUL, ATF3, MMP9, ADH1B, ASPN, RBP4, IL7R, THY1, SULF1,
TYROBP, FMO2, MT1E, ZNF91, H2BC8, H2BC4, LEF1, PDZD2, NDRG1, CPM, IGFBP7, GADD45B, SDC2, TUSC3, FOLR1, TTC3, IFI6, LRRC15, SQOR, MYC, DHCR24, COLEC12, B3GALNT1, MME, CAMP,
SCGB1D2, BSG, RSAD2, RGS1, EIF5A, STC1, CHI3L1, RBP1, PTN, MFAP5, ANGPTL2, RGS16, CPE, SSPN, CD1E, LOX, NMU, TWIST1, SH3BGRL, ECHDC2, HMGN5, TTC39A, SCGB2A1, TPGS2, CTSZ,
UCP2, ISG15, STS, TMT1A, XIST, CFLAR, CITED2, EXPH5, SCUBE2, CILP

Down-regulated or lower (58):
ADGRG6, AKR1B10, ATP1A1, ATP1B1, AURKA, CCNA2, CDC25A, CDC25B, CEACAM5, CEMIP2, CLTA, CSGALNACT1, DKK1, EIF4E, GLOD4, GRWD1, H1-0, HOXC6, IMPA2, IRS2, ITGA6, JPT1, KEAP1, KLHL9, LDLR,
MELK, MYBPC1, NFIB, NRIP1, PCNA, PIP4K2B, POP4, PPP3CA, PRSS23, PUF60, S100P, SNRPB, SRC, STXBP1, SVIL, TBC1D4, TCN1, TIMM9, TJP2, TLE4, TM4SF1, TMX4, TNFRSF10B, TNFRSF1A, TSC22D2,
TSPAN8, TSPYL5, TUBB3, TUBB4B, UAP1, UBE2C, USP1, WASHC4
